Organism: Homo sapiens
Source: Enrichr library LINCS L1000 Chem Pert Consensus Sigs
Set type: genes differentially expressed after treatment with a drug or compound
Resource: https://maayanlab.cloud/sigcom-lincs/#/Download

Up-regulated or higher (235):
ACAP2, ACBD3, ACVR1, ADAMTS5, ADORA2B, AGAP1, AGO2, AHCYL1, ANKRD10, ANKRD28, ANO1, AP1AR, AREG, ARF4, ARFGAP3, ARHGEF2, ARL4C, ARMCX1, ARMCX2, ASNS, ASS1, ATF4, ATP2B1, AVL9, BACH1,
CBLB, CBS, CCL20, CCNB1IP1, CD55, CDK4, CDK7, CEBPG, CEMIP, CHAC1, CHI3L1, CHIC2, CLDN3, CLGN, COL15A1, COPA, CREB3L2, CSGALNACT2, CSTB, CTH, CTSK, CUEDC1, CXCL1, CXCL3, CXCL8,
DAP, DDIT3, DDIT4, DDX21, DNAJB9, DOCK9, DOK5, DPH2, DSP, DUSP5, DUSP6, DYRK3, E2F5, EHF, EIF2AK3, EIF4EBP1, EMP1, ENOPH1, EREG, ESR1, EVI2A, EXT1, F2RL1, FAM120A, FDPS,
FHL2, FJX1, FNDC3B, FOSL1, GAB2, GDF15, GEM, GFPT1, GLS, GNE, GNPDA1, GOLT1B, GOT1, GPNMB, GTF2IRD1, GTPBP2, HBEGF, HDAC9, HERPUD1, HK2, HMGA1, HMOX1, HSPA13, IER3, IFI16,
IFRD1, IGFBP1, IL11, IL13RA2, IL1A, IL24, IL6, INHBA, INHBE, INSIG1, ITPR3, KCMF1, KDELR3, KDM7A, KHDC4, KRAS, KRT23, LARP6, LDLR, LIF, LOX, LPXN, LRIG1, LSS, LY96,
MAFF, MCTP1, MGLL, MICAL2, MNT, MOCOS, MSMO1, MTHFD2, MUC16, MYB, MYC, MYO1D, MYOF, NAV2, NFIL3, NPC1, NR1D2, NT5E, NUPR1, PANK3, PCK2, PDE4DIP, PDP1, PEG10, PFDN2,
PHGDH, PHLDA1, PHLDA2, PLAT, PLEKHM1, PLPP2, POGK, PROM1, PSAT1, PSPH, PTGS2, PTX3, PXDC1, RAB32, RABGGTB, RALA, RASA1, RCAN1, RELB, RIOX2, RNMT, RRAGC, RRAGD, RUFY3, S100A2,
SATB2, SCD, SCGB1D2, SCGB2A2, SDCBP, SEC24A, SEC24D, SEC31A, SEH1L, SERINC5, SERP1, SERTAD2, SGCE, SHMT2, SLC17A5, SLC19A2, SLC1A4, SLC1A5, SLC2A10, SLC38A1, SLC39A14, SLC3A2, SLC7A1, SLC7A11, SLC7A5,
SOX9, SPHK1, SPRY2, SQLE, SQSTM1, STC2, STK24, SYNJ2, TAF9, TCEA1, TFF1, TFPI2, THBS2, TIMM9, TM4SF1, TMEM243, TMPRSS3, TNFRSF10B, TRIB3, TSPAN5, TTC3, UAP1, UAP1L1, UFM1, UPP1,
VEGFA, WDR19, WIPI1, XBP1, XPOT, YES1, YIF1A, ZFP36L1, ZHX2, ZNF451

Down-regulated or lower (242):
ABCA8, ABCG2, ACOT7, ACTB, ACTG2, ADA, ADGRG2, ADH1B, ADIRF, AK1, AKR1C1, AKR1C2, ALDH1A1, ALDH3A1, ALOX15B, ANGPT1, ANOS1, ANXA4, APOD, APOL1, AQP1, AQP3, ARID5B, ATP1B1, ATP8B4,
BAG3, BAMBI, BEX1, BEX3, BSCL2, BST2, BTG2, C3, C7, CADM1, CASP7, CAVIN2, CBR3, CCL4, CCL5, CCND3, CD83, CD99, CDH1, CEMIP2, CFD, CHGB, CHRDL1, CILP, CITED2,
CLTB, CLU, CNN1, CNP, COL4A5, COL4A6, COLEC12, CPM, CPS1, CRYAB, CRYBG1, CST3, CTSH, CXCL14, CYB5A, DCXR, DDX3Y, DES, DNAJA1, DNAJB1, DNAJB2, EED, EIF1AY, ELAC2, EMP2,
FABP4, FABP5, FAS, FASTKD5, FBLN1, FDXR, FEN1, FGFR3, FILIP1L, FKBP3, FKBP5, FLNA, FLRT3, GADD45B, GADD45G, GATA2, GJA1, GPX3, GSTM3, GYS1, GZMK, HBB, HBD, HMGB3, HMGN3,
HNRNPM, HOPX, HOXA10, HSP90AA1, HSPA1A, HSPA8, HSPB8, HSPH1, ID1, ID2, ID3, IFI6, IFIT1, IFIT3, IGFBP2, IGSF3, INA, ITGAE, ITM2C, JPT1, JUN, KDM5D, KIF20A, KLHL9, KLK3,
KRT13, LAMP5, LANCL1, LBH, LGALS3BP, LMNB1, LPL, LRP4, LTBP3, LYPD1, MAF, MAFB, MALL, MAOA, MAOB, MAPRE1, MARCKSL1, MAT2A, MEIS1, MGP, MLLT11, MRPL16, MSL1, MSMB, MSRB1,
MT1M, NAT1, NCAPD3, NDUFB3, NEFH, NELL2, NETO2, NME4, NOSIP, NR2F1, NTS, NXT2, OAS1, OBSL1, ODC1, OSR2, P3H2, PALLD, PARM1, PCNA, PDGFD, PIR, PLK2, PLN, PLPP1,
PON2, POP4, POP5, PPBP, PPL, PPP1R1A, PPP2R1B, PRKAR2B, PSMD3, PTGER4, RAMP1, RANBP6, REEP1, RET, RGS2, RHOB, RPS4Y1, RRM2, S100A10, S100A8, SCAND1, SCPEP1, SELENOP, SELENOT, SELENOW,
SEMA3F, SESN1, SFPQ, SLC27A2, SLC2A5, SLC6A8, SNRNP25, SOCS1, SORD, SOX4, SP110, STOM, SYNM, SYNPO, TARP, TCN1, TCTA, TENT5A, TIGAR, TIMM22, TIMM8B, TMEM100, TMEM14A, TMSB15A, TNFSF10,
TP53I3, TRIM14, TRIM22, TRIM68, TSPAN13, TUBA4A, TUBB2A, TUBB3, TUBB4B, UQCR10, VAMP1, VAMP5, VDAC3, WFDC1, WFS1, ZBTB16, ZWINT

Gene set: Malonoben
